Gene set: HMGA2 KO MOUSE GSE55340 CREEDSID GENE 48
Species: Mus musculus
Database: Enrichr library TF Perturbations Followed by Expression
Study: GSE55340
Set type: genes differentially expressed after knockdown, knockout, mutation or overexpression of the named gene
Resource: http://www.ncbi.nlm.nih.gov/geo/

Up-regulated or higher (219):
Melk, Nppa, Tcf19, Cdca3, Pcsk6, Dtl, Fmod, Cand2, St6gal2, Ncapg, Bub1b, Nudt10, Sorbs2, Rad54b, Fbln7, Actn2, Fstl4, Hirip3, P2rx2, Vash2, Ndc80, Cdca5, Bub1, Clspn, Mcm8,
Depdc1a, Mad2l1, Tpx2, Lmnb1, Clu, Ticrr, Hmmr, Slc35f1, Cep55, Cenpm, Gen1, Ect2, Cdca7, Sgo1, Lig1, Tbx20, Cdt1, Kif15, Spc24, Lin7a, Cacna2d2, Dlgap5, Slc38a4, Cenpe, Cenpi,
Ankrd1, Lum, Cldn6, Atad5, Pln, Nudt11, Gins1, Skp2, Ndc1, Cntfr, Hcn4, Plk1, Chaf1a, Casq2, Ncapd2, Trim59, Spc25, Prim1, Lrrn3, Nmral1, Cytl1, H1f1, Kif2c, Calb2, Gtse1,
Stil, Cdca2, Nusap1, Kif23, H4c11, Rps6ka6, Phgdh, Cenpn, Lrr1, Kif11, Cnksr2, Casq1, Mcm10, Krt4, Hoxb5, Sfrp2, Ercc6l, Ptn, Mia, Mcm5, Slc38a1, Col18a1, Vcan, Arnt2, Fut9,
Far2, Bche, Exo1, Psrc1, Birc5, Cdc25c, Rnf157, Fanci, Ddias, Adamts18, Cdc20, Slc26a7, Rimklb, Syndig1, Ckap2l, Synpo2, Sptssb, Brip1, Hs6st2, Ccl11, Nup43, Rtl3, Fabp7, Wdhd1, Esco2,
H1f10, Pole, Dgkk, Ibsp, Kntc1, Kif14, Pole2, Ska3, Ntm, Csrp3, Scara3, Dctd, Suv39h2, Slitrk6, Fignl1, Dhfr, Tceal3, Tube1, Igdcc4, Tonsl, H2bc18, Dnph1, Mcm3, Lrch2, Plppr5,
Cdca8, Spag5, Blm, Eme1, Rad54l, Zdbf2, Ccnb1, Tacc3, Mcm7, E2f8, Popdc1, Lrrn1, Shcbp1, Fbn2, Cnih2, Cdh3, Ccnf, Fbxo48, Uhrf1, Tmem54, Tipin, Chek1, Hspb7, Ncapg2, Dcn,
Myh6, Hells, Espl1, Cenph, Flrt2, Dusp9, Mex3a, Capn6, Dapl1, Brca1, Pbk, Cenpk, Mtbp, P4ha3, Asf1b, Rad51, Smpx, Nlgn3, Pola1, Ccne1, Cenpf, Racgap1, Syce2, Myl7, Pmf1,
Msi1, Tnni1, Wee1, Mcm2, Cenpp, Scyl3, Kif20b, Cfi, Prr11, Ccne2, Aspm, Ttk, Enpp3, Mis18bp1, Crh, Uchl1, Kif18a, H2ac4, Igfbp2

Down-regulated or lower (274):
Abcg1, Abhd5, Ace, Ace2, Ackr2, Acoxl, Adamtsl2, Adcy8, Adhfe1, Adora2b, Adrb2, Ager, Agt, Aldh1l1, Aldoc, Ankrd37, Anxa3, Aqp1, Aqp5, Arap2, Arhgef3, Arhgef38, Atp11a, Atp6v1c2, Atp7b,
C3, C6, Cacnb4, Cavin4, Ccdc3, Ccl3, Ccrl2, Cd200, Cd33, Cd53, Cdhr3, Cdkn2b, Cftr, CKMT1A, Clca1, Cldn5, Clec1a, Clec2d, Clec3b, Clec7a, Col4a3, Cp, Csf2, Csf2rb, Cst8,
Ctss, Cybb, Cyp2e1, Cyp4b1, Cytip, Dapk2, Ddx60, Dennd3, Dhx58, Dpep1, Dpt, Dtna, Lbp, Enpp2, Entrep1, Eya2, F3, Fabp12, Fabp5, Fam216b, Fhl5, Flvcr2, Fndc7, Fpr1, Fpr2,
Gabrp, Gadd45g, Gal, Gc, Gbp2, Gbp3, Gbp4, Gbp7, Gdpd2, Gipr, Gjb6, Gnmt, Gramd2a, Gsap, GVINP1, Hck, Hdc, Higd1b, Hp, Hsd11b1, Ier3, Ifi209, Ifi211, Ifi27, Ifi35,
Ifi44, Ifih1, Ifit1, Ifit3, Ifitm1, Ifitm3, Igfbp6, Igsf6, Il18, Il34, Il5, Inmt, Irf7, Irf9, Irgm1, Isg20, Itga7, Itgb2, Itgb6, Kcnj13, Kcnj15, Kcnrg, Lamp3, Lcn2, Lgals3,
Lgals3bp, Lgals9, LILRB1, Lims2, Lipg, Liph, Lmo7, Lpl, Lrg1, Lrrk2, Map3k6, Map6, Cblif, Milr1, Mir218-1, Mir223, Mir300, Mir369, Mir376b, Mir377, Mir380, Mir382, Mir410, Mir412, Mir485,
Mir543, Mlc1, Mlph, Mme, Mmp8, Mpeg1, Msln, Napsa, Ncf1, Nfkbiz, Nipal1, Nmur1, Nos2, Noxa1, Npr3, Nr2f6, Nupr1, Olr1, Osmr, Pard6b, Parp14, Parp3, Pcolce2, Pglyrp1, Pi4k2b,
Pik3ap1, Pilra, Pla2g1b, Pla2g4c, Pld4, Plek, Plet1, Plscr2, Pnliprp1, Pon1, Pon3, Ppp4r4, Prdm1, Prkag3, Ptprc, Qpct, Rab11fip1, Rab27a, Rasgef1a, Rasgrf2, Reps2, Rigi, Rnf213, Rnf39, Ros1,
Rsad2, Rtkn2, Rtp4, S100a8, S100g, S1pr1, SAA3P, Samd9l, Cd36, Scel, Scgb1a1, Scgb1c1, Scn3b, Scnn1a, Scnn1b, Scnn1g, Scube2, Sec14l3, Sema7a, Sla, Sftpa1, Sftpd, Sgpp2, Slc10a6, Slc36a2,
Slc39a8, Slc4a5, Slc52a3, Slc5a1, Sntn, Soat1, Xdh, Sp100, Sp110, Sphk1, Spink5, Spock2, Spon1, Sqor, St6galnac5, Stat1, Steap4, Sult1a1, Tecrl, Tekt5, Tfcp2l1, Tfec, Tgm1, Tlr8, Tmem100,
Tmem116, Tmem120b, Tmem243, Tmem37, Tmem71, Tnfrsf4, Tnfsf15, Tor3a, Traf1, Treml4, Trim16, Trim5, Trpc6, Trpm6, Tspan2, Tyrobp, Ugt1a10, Usp18, Vgll3, Vnn1, Vnn3, Wnt3a, Xaf1, Zbtb8b
